Organism: Homo sapiens
Source: CM4AI KOLF21J CRISPRi Gene Perturbation Atlas, Harmonizome

Up-regulated genes (218):
MSX2 FNDC1 MEOX1 AKR1B10 CHODL KLK5 ERVV-1 TWNK SOST SLC25A40 NXNL1 VWA7 TNNI3K ASB10 AQP7 FOXL1 SCGB1A1 CST7 E2F6 SPAG8 PGBDF SDR9C7 TEX29 CEP295NL GOLGA8K
LAMB4 ERAP2 CLEC12A ERBB2 RIPPLY2 AKR1C8 PSG3 BLMH KAZALD1 GJC2 SDR16C5 ASB12 TPSB2 HGD RNF14 FGF17 CEP76 LRRC72 NLRP8 IZUMO3 TPSD1 ZNF610 CPNE4 ADGRV1 SERPINA6
TCF21 PSCA SLC46A2 GABRG3 TEX26 FBP1 TEKTL1 BDNF RRAD ZNF541 LY96 SHCBP1L FANCD2OS ARHGAP21 CERKL GNAL CCR8 CABYR CHAF1B SAMD4B FANCI ERVV-2 HRH1 TLE6 OR51I2
ELMOD2 PSG9 IZUMO4 SCNN1G KCNA2 RDH8 MYEOV SLC22A16 CYSLTR1 PDZD9 PROZ SI SPINK6 ESAM SEC14L4 MYL11 ZKSCAN5 RSPH4A AREG PRB1 LEP FTSJ3 CD99 NACA2 SERTM1
WEE2 PGAM4 ADRA1B PROX2 ACKR3 GRIA2 NNMT TAS1R2 ABCA8 KLRG2 NCAPD2 SYNGR4 ANOS1 PTGER4 SMIM43 PLCXD1 PCDHAC2 RGMB BAIAP3 PXDNL CTRC DBH SPATA31H1 UGT2B17 TMEM176A
MFAP5 ABCG4 CHRM1 PABPC1L2B CNTNAP4 FAM228A SECISBP2L RNF222 RGS4 PRSS41 MVB12A TXNDC9 PADI1 IL16 NPC1L1 AMER2 HTD2 EFCAB3 CENPC PRSS38 ESPNL FAM187B P2RX6 TDRD9 EHBP1
ZNF705D PRG4 NLRP6 SKOR2 KCNJ1 GABRR2 TP53TG5 TNFRSF17 RFX8 MSTN GPR50 C17orf58 SHQ1 WFDC10A SCGB3A1 RBM45 FAM237A RNF148 FNDC8 TIPE3 FHIP2A KCNA6 PENK COL5A2 OR5B2
MSLN OR4D9 TRPV5 ARMCX5-GPRASP2 MATCAP1 TMEM132C SPEGNB ASCL1 TAS2R50 ATP2B3 NPIPA8 MTNR1B KCNK15 SPOP NHLRC4 EEF1A2 UMODL1 MALT1 CLEC1A IL22RA1 GATA1 CACNG1 NUTM2F KCNAB3 SYCP2
C1orf105 PASD1 SPDYE4 GJA3 LHX5 ABCC9 EYA3 CFB AIF1 OR5P3 RERGL SPINT3 SIGLEC7 STAC3 SIRPB1 GLUD2 ADM2 CXorf58

Silenced gene: KCTD3
